Organism: Homo sapiens
Source: Harmonizome dataset LINCS L1000 CMAP CRISPR Knockout Consensus Signatures
Set type: gene perturbation
Association: gene-gene associations by differential expression of gene A following perturbation of gene B
Measurement: gene expression by L1000 assay

Increased expression (250):
BAMBI, HPGD, CXCL8, ITM2C, MNAT1, MT1X, HLA-DRA, MMP1, CCN2, MT1E, HSPA1A, PUF60, IFI27, SPON1, IFI44L, MMP10, TACSTD2, SPRED2, IGFBP2, SLC27A2, KLF6, RFTN1, KRT13, NEBL, EDN1,
F2RL1, HCLS1, KYNU, SIX1, SPINT2, GOLT1B, SERPINB9, FAM107A, DERA, MT1F, DIPK1A, MT1H, ALDH3A1, HSPA2, KLF9, PRAME, EMP1, KLK11, DHRS2, GPR137B, USP18, NID2, CXCL5, ISG15, ADH1C,
CSRP2, EMP2, MATN2, CDH1, FABP5, SPRY4, RGS1, IL1B, AUTS2, TFPI2, SMAD3, MSMB, SST, CD74, TSPAN13, LPXN, SRPX, ALOX5AP, PITPNC1, ARHGDIB, LGALS3BP, MT1HL1, SNAI2, ABCG1, CXCL10,
MT1G, A2M, LAMA4, AQP3, KRT19, GSTA1, MT2A, SWAP70, ETHE1, SPRY1, LGALS4, IRF7, SPRY2, TMC6, SRPX2, LAPTM5, CSTA, TP53I3, MAP7, CYP3A5, MLPH, VAMP8, DLD, DCHS1, CFH,
CD81, ADH5, HEY1, MGST2, DSP, DDX42, UPK1B, RETREG1, SLC7A11, IFI44, NRCAM, PSMD12, NEDD9, OSTF1, MREG, MYO1B, GJA1, PLLP, CYP2J2, SPOCK2, MT1M, IL2RG, LXN, PON3, SLC2A10,
GALC, TSPAN8, HSD11B1, GCNT3, RTN2, PMP2, SYT17, AKR1C2, RGS10, EGFL6, FXYD3, SPATS2L, PSMD10, ADGRF5, PTGER4, TARBP1, TENM4, ESRP1, MAP2K6, ANOS1, CXADR, PPIC, HOXB6, PCK1, ALDH5A1,
ALDH1L1, ABCG2, TFRC, S100B, NPEPL1, RHOC, EPCAM, RALA, CLPX, LMCD1, SYNGR2, CYP4B1, HLA-DRB1, BCL2A1, ABCA5, KLF5, TMPRSS4, RGS2, PTEN, CXCR4, AMH, FRS2, EDNRB, MUC2, PSMB8,
BCL3, SLC14A1, ANGPT1, PECR, RAB31, C1QA, OXTR, CLIP2, DLK1, EIF3K, RHOBTB3, GSTA4, CYBA, MARCKSL1, SIGIRR, CHST11, MYOF, HLA-DPA1, HLA-DQA1, FIS1, CD58, TBX2, DDX11, NQO1, TBC1D4,
TRAF1, CTSH, TIMM10, TNFRSF21, FKBP3, ATOX1, CDC16, PALLD, TMED10, TMEM100, CD59, APOC2, INHBA, ARF3, TUBB2A, STK10, REEP5, RUNX3, SLC15A2, IFI6, EGFR, AADAC, MAPKAPK2, CHST1, TRIP6,
CYC1, PTPRG, HERC6, GOLGA5, MRPS12, GPHN, BCAS1, ATF7IP, GMFG, TDO2, LRRC17, WASL, SYNCRIP, CP, HOXB7, GSN, CD44, TPM2, EFCAB11, ITGB1BP1, MUC16, PHLDA1, ABCA6, POSTN, LAPTM4B

Decreased expression (250):
LTF CFB PCNA PDZK1IP1 CEACAM6 FRZB S100A9 ZBTB18 CDC20 F13A1 ZNF395 EEF1A2 WFS1 OLFM4 FBLN1 PDIA3 CRISP3 TMEM45A STK39 ADCY9 RTN1 FHL1 DDR2 PROM1 KCNS3
FAM120A AZF1 RFX5 SOX9 CCP110 SORBS2 CPB1 LYN ARNT2 DEGS1 FGFR2 CAPN2 LMO3 FGL2 PTCH1 TNFSF13B GLS CKAP4 DNAJA3 LIMCH1 ANK2 PDPK1 DPYD CHRDL1 MAFB
MKNK2 SFRP1 RBPMS S100A12 HYOU1 APLP2 KIF20A PENK SLC5A6 MGP CREBBP CD46 NRGN EIF5B SLPI CDC7 WASF1 MBNL1 S100A7 ABCA3 NBPF10 LCN2 COG2 ARG2 AKAP8L
TAF5 TMT1A INPP5A SPINK1 SMCHD1 HNRNPA3 STEAP3 IQCE ALB PGAM1 AMOTL2 DGKD RAD23B HIRA MPZL1 GUCY1A1 SH3BGRL DAXX HSPB7 TLE4 SSX2IP HMGB2 TMX4 TYMS ZFP36L2
RBBP8 OSBPL11 FKBP4 CPVL COL14A1 RSBN1 CIAPIN1 CDC42EP3 C4BPA SFTPA2 KLHL9 HMGCS1 ALOX5 PCNP TMEM106C PTGIS NIBAN1 AGL CAV1 DHCR24 MLEC PPP1R1A CXCL2 GATA2 NPRL2
MCFD2 RPA3 ZCCHC14 PDE10A LPGAT1 CCDC92 JUND KPNA6 ZMIZ1 MTCL1 KCNK3 PAFAH1B1 RPRD2 COQ8A CHN2 KCNE4 PNMA1 SCGB1D2 C1S FUBP1 PELI1 ITGBL1 RUFY1 ANXA4 DPYSL2
LBR PRKCB NAP1L3 NFYC TGOLN2 DMBT1 ENTPD4 MARCHF8 SMC1A RAP1GAP2 ELANE GULP1 ABCB6 SERPINA1 CEP170 DENND4B WIPI2 GOLM1 CHN1 VPREB3 PDE1A S100P JAG1 EIF2AK2 CFD
APMAP DEFA4 HNRNPU KIF18B QSOX1 GBP2 TXNIP PNMA2 NLGN4X DHDDS SMC4 CDK2AP2 CTSA CPE PMEPA1 SESN1 RNF38 PHF20 MCM2 ZZEF1 MTF2 RMND5A MAPKBP1 NFIB TIMM17B
C2CD5 NPTX1 KCNAB1 GSE1 GRB7 DBN1 PEG10 LDB3 TNKS2 SLCO3A1 VEGFA PTGER3 TPSAB1 FBXL5 GANAB LEPROTL1 HHEX PGC WDR82 MSANTD2 HACD2 SFTPB ARPC3 NDRG3 CDC34
THAP9-AS1 NRIP1 DESI1 CDS2 MYH11 HP TOMM34 SIK3 RBM38 GNAZ CMPK1 MANF ZNF423 PRR7 MNDA NEUROD1 USP33 S100A8 ENAH CDK19 SCGB2A2 H1-10 RNF4 POMZP3 FZD2

Set: DLG1
discs, large homolog 1 (Drosophila). This gene encodes a multi-domain scaffolding protein that is required for normal development. This protein may have a role in septate junction formation, signal transduction, cell proliferation, synaptogenesis and lymphocyte activation. Several alternatively spliced transcript variants encoding different isoforms have been described for this gene, but the full-length nature of some of the variants is not known. [provided by RefSeq, Feb 2011] (NCBI Entrez Gene Database, 1739)
Link: https://ncbi.nlm.nih.gov/gene/1739
